Organism: Homo sapiens
Source: Enrichr library LINCS L1000 Chem Pert
Set type: genes differentially expressed after treatment with a drug or compound
Resource: https://clue.io/

Up-regulated or higher (49):
- ADCY9 (adenylate cyclase 9)
- AK2 (adenylate kinase 2)
- ALMS1 (ALMS1 centrosome and basal body associated protein)
- AMZ2 (archaelysin family metallopeptidase 2)
- APBA1 (amyloid beta precursor protein binding family A member 1)
- ARHGEF3 (Rho guanine nucleotide exchange factor 3)
- ATP2C1 (ATPase secretory pathway Ca2+ transporting 1)
- C1orf35 (chromosome 1 open reading frame 35)
- C6orf47 (chromosome 6 open reading frame 47)
- CACNG5 (calcium voltage-gated channel auxiliary subunit gamma 5)
- CCHCR1 (coiled-coil alpha-helical rod protein 1)
- CD4 (CD4 molecule)
- CDK10 (cyclin dependent kinase 10)
- CLN5 (CLN5 lysosomal BMP synthase)
- CPN2 (carboxypeptidase N subunit 2)
- CYP2C9 (cytochrome P450 family 2 subfamily C member 9)
- EDA2R (ectodysplasin A2 receptor)
- EI24 (EI24 autophagy associated transmembrane protein)
- ELL2 (elongation factor for RNA polymerase II 2)
- EPS8L2 (EPS8 signaling adaptor L2)
- FRMPD1 (FERM and PDZ domain containing 1)
- GNL3L (G protein nucleolar 3 like)
- HLF (HLF transcription factor, PAR bZIP family member)
- HTR5A (5-hydroxytryptamine receptor 5A)
- IFNAR1 (interferon alpha and beta receptor subunit 1)
- KANSL1L (KAT8 regulatory NSL complex subunit 1 like)
- KHSRP (KH-type splicing regulatory protein)
- LHCGR (luteinizing hormone/choriogonadotropin receptor)
- LRP3 (LDL receptor related protein 3)
- LSM14A (LSM14A mRNA processing body assembly factor)
- MAMLD1 (mastermind like domain containing 1)
- NAXD (NAD(P)HX dehydratase)
- NEU2 (neuraminidase 2)
- NQO2 (N-ribosyldihydronicotinamide:quinone dehydrogenase 2)
- OGT (O-linked N-acetylglucosamine (GlcNAc) transferase)
- PKLR (pyruvate kinase L/R)
- PLP1 (proteolipid protein 1)
- PLXNA1 (plexin A1)
- RBM34 (RNA binding motif protein 34)
- REEP4 (receptor accessory protein 4)
- RFPL2 (ret finger protein like 2)
- RGS5 (regulator of G protein signaling 5)
- RPL18 (ribosomal protein L18)
- SLC29A1 (solute carrier family 29 member 1 (Augustine blood group))
- SOX11 (SRY-box transcription factor 11)
- SPDEF (SAM pointed domain containing ETS transcription factor)
- SQOR (sulfide quinone oxidoreductase)
- TRIM13 (tripartite motif containing 13)
- VCAN (versican)

Down-regulated or lower (51):
- AASS (aminoadipate-semialdehyde synthase)
- ABHD5 (abhydrolase domain containing 5, lysophosphatidic acid acyltransferase)
- ACTR5 (actin related protein 5)
- ADAMTS7 (ADAM metallopeptidase with thrombospondin type 1 motif 7)
- AKT1 (AKT serine/threonine kinase 1)
- AKT3 (AKT serine/threonine kinase 3)
- ALOX12 (arachidonate 12-lipoxygenase, 12S type)
- AMBRA1 (autophagy and beclin 1 regulator 1)
- ANK2 (ankyrin 2)
- APOA1 (apolipoprotein A1)
- ASAP2 (ArfGAP with SH3 domain, ankyrin repeat and PH domain 2)
- ASB8 (ankyrin repeat and SOCS box containing 8)
- ATP2A3 (ATPase sarcoplasmic/endoplasmic reticulum Ca2+ transporting 3)
- ATP6V0A1 (ATPase H+ transporting V0 subunit a1)
- BABAM2 (BRISC and BRCA1 A complex member 2)
- BCL6 (BCL6 transcription repressor)
- CALU (calumenin)
- CDKN2D (cyclin dependent kinase inhibitor 2D)
- CLDN7 (claudin 7)
- CNTLN (centlein)
- COX5B (cytochrome c oxidase subunit 5B)
- CRISP3 (cysteine rich secretory protein 3)
- CRK (CRK proto-oncogene, adaptor protein)
- CTNNA1 (catenin alpha 1)
- DAXX (death domain associated protein)
- DCAKD (dephospho-CoA kinase domain containing)
- DDX19A (DEAD-box helicase 19A)
- EED (embryonic ectoderm development)
- EGFR (epidermal growth factor receptor)
- FAM131B (family with sequence similarity 131 member B)
- FGFR2 (fibroblast growth factor receptor 2)
- FOLH1 (folate hydrolase 1)
- GATA3 (GATA binding protein 3)
- GML (glycosylphosphatidylinositol anchored molecule like)
- GUCY1A2 (guanylate cyclase 1 soluble subunit alpha 2)
- H2AC4 (H2A clustered histone 4)
- HDC (histidine decarboxylase)
- IGHM (immunoglobulin heavy constant mu)
- KHDC4 (KH domain containing 4, pre-mRNA splicing factor)
- NMT1 (N-myristoyltransferase 1)
- NOS3 (nitric oxide synthase 3)
- NRP1 (neuropilin 1)
- PAFAH1B3 (platelet activating factor acetylhydrolase 1b catalytic subunit 3)
- PRAF2 (PRA1 domain family member 2)
- PTPN21 (protein tyrosine phosphatase non-receptor type 21)
- PTPRC (protein tyrosine phosphatase receptor type C)
- RAB27A (RAB27A, member RAS oncogene family)
- RAB31 (RAB31, member RAS oncogene family)
- RPL39L (ribosomal protein L39 like)
- STAT5B (signal transducer and activator of transcription 5B)
- ZC2HC1C (zinc finger C2HC-type containing 1C)

Gene list: CPC003 HCC515 24H-econazole nitrate-10.0
